MAPK11.MAPK14 CPC016 SKB 24H:BRD-K98143437-001-01-7:10
Homo sapiens, KEA3, L1000FWD kinase drug targets library

Content: genes that change under drugs that target the kinase (L1000)

Genes (459):
HLA-DQB1, SCG2, CLEC7A, SGCB, HMOX1, ALDH1A3, STK24, CAV2, ISG20, IGFBP6, TENT5A, AK4, KRT20, RCAN2, PTTG1, TCF7L2, GLIPR1, CXCL8, TSPYL5, UBAP2L, GARRE1, ZBTB18, CXCL14, MSN, PARP2,
AKR1C2, FBP1, PACSIN3, CCND2, NFATC4, H2AZ2, PRKCA, MYBL1, ZDHHC6, KCNH2, GALNT1, CPB1, SH3BGR, NEDD9, CCNA1, EPHB2, PEG10, SERPINF1, NGRN, CEACAM6, HAND2-AS1, CKB, CHRDL1, EFNB2, SLC2A3,
RGS5, CHN1, PPIF, COL2A1, PTN, TH, ACSL4, IFITM1, TEX10, GREM1, AHNAK2, LOX, RRAS, MFAP5, CHI3L1, HLA-E, CD1E, CRYAB, NFE2, DES, NEU1, ANKRD10, ATP6V0E2, IRS1, WNT5A,
USP14, CEACAM1, MREG, JUP, RRM2, IGFBP7, CLEC3B, TDP2, RBP1, FAM107A, ADAM9, TUBB2A, H1-2, GALNT2, HSD17B6, MYO5C, G3BP1, PTX3, GPRASP1, KYNU, PTPN12, RUFY3, PDLIM5, NR4A3, HLA-DRB1,
IFITM2, TLR5, MAPT, RNASEH2A, MFNG, EZR, OGT, HLA-G, KHDRBS3, AREG, DMBT1, BCAT1, PCCB, OSBPL8, ABAT, FHL1, TAC1, CSGALNACT1, CAPG, DDX3Y, SEMA3C, MAST4, IRF4, L1CAM, THBD,
COG4, RRAGD, IGFBP5, LRRC15, SLC12A2, RNASE6, COPA, CRABP1, TM4SF1, PBX1, QDPR, SULF1, HLA-C, PBK, H2BC8, NT5E, SHTN1, CTSE, PCLAF, WSB2, CD24, ZC3HAV1, HBB, NFYA, TMT1A,
GSDME, RFC2, HTATIP2, ACTN4, EFNA1, PHACTR2, ACOT7, ADAM28, SERPINA5, NINJ2, GPC3, EIF1AY, MAGEA6, TCF4, NCAM1, KRT19, EGR3, PPBP, SPRY1, F3, ATP2B4, G0S2, ZWINT, SNAI2, SELENOW,
MEIS1, PFKFB3, ABHD6, CYP4F3, PACSIN2, MNS1, CYP1B1, ITGA10, PALLD, CD34, RARRES1, HMG20B, TENM1, IFI27, IRF7, EREG, NUCKS1, H2BC5, REEP1, TMOD1, TSPAN4, PEG3, PRKACB, AKR1C3, FABP5,
MOXD1, CD40, SLC5A3, COL10A1, UGT2B15, DAB2, AKAP12, TSPAN12, IRX5, CKAP4, IGFBP2, HPSE, NR2F2, NTS, IGF2BP3, SLC24A3, CA1, ALOX5, MMRN1, BUB1B, SMYD3, ADGRG1, AGT, BAD, STAR,
MAGEA3, FGFR1, DDB2, CAMK2N1, KRAS, MFAP2, TUSC3, RAMP1, ATF5, PARM1, RANBP1, PTP4A2, REG1B, PPP2R5A, FOSB, TRA2A, FNBP1, USP12, FCER1A, CDC42EP4, RGS1, NFATC1, LORICRIN, SLC27A2, H1-10,
HMGB2, TYMP, RABGGTB, TALDO1, TRIP13, PROM1, NDN, MNDA, VGLL4, LHFPL6, PPP1R3C, METRN, FRMD4B, IFI44L, LY6E, IFI6, NRGN, MORC4, KANK1, EIF5B, CLU, LDHB, ANGPT1, SATB2, RTN1,
TMEM47, PSCA, HLA-DQA1, FST, PSMB8, BCL2L2, SLC67A1, ROBO1, SELENOP, TMCC1, FAM30A, COL11A1, DST, CCNB2, DIPK1A, ASRGL1, TPP2, ODC1, TF, CSTA, LXN, RIMS3, DNAJC22, CDC20, FGF2,
SORD, PDZK1, SERPINA1, MAFF, GPX3, RELB, FGF13, HLA-F, DENND5A, SERPINB2, FGL2, SRSF11, SLC39A8, IGL, GFAP, FJX1, NIBAN1, TPM1, KRT14, ABCA8, RAB40B, PRKD2, IFI16, TRAM1, CD55,
ABL1, PRC1, DEFB1, PRKCH, LOXL1, METTL9, PTP4A1, CD200, MS4A6A, DNAJA3, NR4A2, NR4A1, MYH10, PITX1, LIMCH1, LSR, CLTB, MSRB2, HLA-B, TCFL5, PTGER2, IL11RA, MYCN, CCL19, PTGER3,
CARMIL1, CSRP1, MCTP2, STC1, SERPINA3, AKAP8, RPS4Y1, ERG, SIK1, KLF5, PLPPR1, ANXA3, PTPRO, PLEKHB1, GGH, MMP14, PLN, ADNP, SERPINB5, FBLN5, STMN4, DAPK1, CLIC5, INPP4B, INPP5A,
JPT1, TPD52L1, SEC14L2, C7, MMP9, PLEK2, AXL, ZCCHC24, UGT2B17, PDE4D, ANKRD28, PPP1R12B, COX7A1, CNN1, TYRP1, MEF2C, SMURF2, RAD51C, MYB, TFF2, KLHL21, MAP1B, GMFG, SCG5, PINK1,
DKK1, HCAR3, DACH1, NID2, GAS2, PBX3, SPRED2, CEP57, PPM1H, TUBB6, HSPA2, TYMS, MATN2, OAT, CD44, CPE, PCCA, DIXDC1, LY6D, TMEM176B, RELN, EPHA3, COL1A1, ADH1B, GREB1,
ISL1, HSPA12A, C3, TGFA, WIF1, PDGFD, GATM, AMPH, PLLP, DDX10, SRGN, SNN, HLA-DPA1, BIK, ITGA6, LYZ, POLG2, DNAJB2, MFAP4, PEA15, MBOAT7, MYBPC1, B4GALT5, CENPU, CREM,
DUSP4, CD74, BIRC5, CALB1, LITAF, CASP1, BMP6, KRT13, DUSP2
